Organism: Mus musculus
Source: Enrichr library Gene Perturbations from GEO
Set type: genes differentially expressed after knockdown, knockout, mutation or overexpression of the named gene
Resource: http://www.ncbi.nlm.nih.gov/geo/

Up-regulated or higher (322):
0710001D07Rik, 1500004A13Rik, 1500035N22Rik, 1700052K11Rik, 2310008B10Rik, 2610005L07Rik, 2610306M01Rik, 2810408M09RIK, 2900064F13Rik, 3110038A09Rik, 4933417C20Rik, 4933437G19Rik, 5830427D02RIK, 6530411M01Rik, 6820431F20Rik, 8030494B02RIK, 8430408J09Rik, 9230114K14Rik, 9330177L23RIK, A430108E01RIK, A430108G06Rik, A730054J21Rik, AA536887, Acsl4, Adat2,
Adcy8, Afg2b, AI413582, AI448005, Airim, Alas2, Alox5ap, Ankrd29, Ankrd34b, Ankrd45, Ap1s3, Ap4m1, Apex2, Apoe, Aqr, Arhgdig, Armc6, Atp6v0a1, Atp6v1g2, AU019157, B230208B08Rik, B230325K18Rik, B3galt4, BB212172, Bbof1,
Bbs12, BC038331, BC046401, BC100451, Bcat2, Bcdin3d, Bend6, Bmp6, C030034E14Rik, C1qa, C1qb, C1qc, Hpca, Cacna1c, Cacng3, Calb2, Calca, Caln1, Camkv, Ccdc86, Ccng1, Cd163, Cd38, Cd99, Cdhr1,
Cdkn1a, Chst12, Clec11a, Clgn, Clpb, Cntn6, Coch, Col1a1, Col6a1, Cox6b2, Crispld1, Ctse, Cuedc1, Cyb5r1, Cyp4x1, D1Ertd448e, D230040J21Rik, D930003E18Rik, Dcbld2, Ddit4l, Ddx3y, Dgkk, Dhrs13, Diras2, Duxbl1,
Dynll1, Eda2r, Egflam, Ehmt2, Eif2s3y, Endov, Eno2, Ephx4, Erdr1x, Extl3, F630007L15Rik, Fam110a, Fam151b, Fam199x, Far2, Fat4, Fbxo46, Fcgr3, Fgf12, Fkbp1b, Frmd8, Fxyd5, Fxyd7, Fyb1, Gabra5,
Gal, Galnt18, Gas7, Gatd1, Gbp10, Gbp6, Gdpd3, Glo1, GM10047, Gm10575, Gm10643, Gm17586, Gm20735, Gm5817, Gm9798, Gpd1l, Gpld1, Gpr12, Gpr176, Gprc5b, Gpx3, Grem2, Grin3a, Gxylt2, H2-Q7,
H2bc18, H2bc4, H3c14, H3c15, H4c11, H4c2, Hk1, Hopx, Hoxa2, Hoxa5, Hoxb5, Hoxb6, Hoxb8, Hoxb9, Hoxc4, Hoxc5, Hoxc6, Hoxd3, Hs3st2, Hspa1b, Hyou1, Ier5, Ifitm3, Igf1, Igfbp5,
Isg15, Josd2, Junb, Kctd16, Kdm5d, Klf2, Klhl14, Lamp5, Lgals3, Lilrb4a, LOC100503611, LOC101056043, Lrrc3, Lrrc4b, Lsm11, Lsm12, Mab21l4, Mal2, Maob, Map2k3os, Marchf4, Matk, Matn2, Mcrip2, Meak7,
Mlana, Mospd3, Myrip, Ncf4, Ndp, Ndrg1, Nek3, Nf2, Nle1, Nog, Ocel1, Olfm2, Olig1, P4ha2, Pacsin1, Parp16, Pcdhb17, Pcdhb18, Pcdhb19, Pclo, Pcp4l1, Pdgfrl, Pgap1, Phlda3, Pi4kb,
Pianp, Pierce1, Pitpnc1, Pla2g15, Ccn3, Polr1b, Postn, Ppp1r14a, Ppp2r2cos, Prickle1, Prkce, Prph, Prtn3, Prxl2c, Ptpre, Ptprr, Qpct, Rabl2, Rac3, Raet1a, Rasip1, Rasl10b, Rbm11, Rbm45, Rcc1l,
Reep6, Reps2, Rhbdd1, Rsl1, Rsph9, S100a6, Cabp1, Satb2, Scamp4, Scg2, Sec24d, Sfxn1, Spp1, Slc12a5, Slc16a7, Slc19a2, Slc1a1, Slc2a3, Slc67a2, Smim19, Snapc1, Sox2ot, Srgap2, Sstr1, Ssxb1,
Stab2, Stat2, Stk11ip, Stxbp1, Supt3, Sv2b, Syn1, Syngr3, Tafa1, Tcfl5, Tecpr2, Tent5c, Thnsl1, Thy1, Tlcd2, Tm4sf5, Tmem119, Tmem181c-ps, Tmem182, Tmem254, Tmem74, Tnr, Trav3-3, Trf, Trhr,
Trim25, Trp53rkb, Trpc5, Tsacc, Tshz3, Tst, Ttc27, Tyrobp, Uqcr10, Usp38, Vsnl1, Vwc2l, Vxn, Wdr83os, Xpr1, Ydjc, Zbtb11os1, Zfa-ps, Zfp33b, Zfp874a, Zfp983, Zswim7

Down-regulated or lower (276):
1200015M12Rik, 1500015A07Rik, 1700048O20Rik, 2010315B03Rik, 2310067E19Rik, 2610007B07Rik, 2700079J08Rik, 2810043O03Rik, 2810427A07Rik, 2900012M01Rik, 2900022M07Rik, 2900073C17Rik, 3930401B19Rik, 4633401B06Rik, 4833414E09Rik, 4930442E04Rik, 4930473O22Rik, 4930474N05Rik, 4930578G10Rik, 4930579G24Rik, 4930592C13Rik, 4932443L11Rik, 4933427D14Rik, 5330434G04Rik, 5830411K21RIK,
5930403N24Rik, 5930433N17Rik, 6430500C12Rik, 6430537K16Rik, 6430597G12RIK, 6530403M18Rik, 6720407P12Rik, 6720422M22Rik, 8030445P17Rik, 9430011C21Rik, 9430047L24Rik, 9430082L08Rik, 9630030I15Rik, 9930031P18Rik, A330076H08Rik, A430081F14RIK, A430105J06Rik, A730073F16RIK, A930035E12RIK, AA407175, Actl7a, Adm, AI225934, AI314760, AI428301,
AI480624, AI503301, AI503316, AI506816, AI605517, Akr1b8, Arf6, Arglu1, Arhgap11a, Ark2n, Atp7a, Atpsckmt, AW046287, B230117O15Rik, B3galt1, BC005561, BC028454, BC028789, BC038268, Bloc1s6, Btg1, C430003N24Rik, C530014P21Rik, C80425, Ccdc28a,
Ccl27al, Ccl27b, Ccl8, Cd59a, Celf3, Cep290, Cfh, Clk1, Cnpy1, Cntfr, Colec12, Copg2, Crabp2, Crlf2, Cyb561, Cyp26b1, D10Bwg1070e, D130017N08Rik, D16Ertd6e, D17Ertd165e, D1Ertd646e, D2Ertd612e, D5Ertd798e, D6Ertd588e, D7Ertd59e,
D9Ertd496e, Dbx1, Dctd, Defb11, Dep1, Dleu2, Dlx1, Dlx2, Dlx6, Dlx6os2, Dnah7b, Dusp4, Dxz4, Dync1li1, Dzip1, E030016H06Rik, E330024J20Rik, E430024C06RIK, Ebf1, Eme1, Eml2, En2, Enkur, Etnk2, Exosc9,
Fbxo32, Foxa1, Frem1, FUT10, Fyco1, G730007D18Rik, Galc, Gas5, Gbx2, Gen1, Gm10010, GM20021, Gm2192, Gm2897, Gm3373, Gm3892, Gm3893, Gm5089, Gm5148, Gm6756, Gm7072, Gm9900, Gm9958, Gsta4, Gsx2,
Gucy1a1, Gxylt1, H2-T24, H2bc21, Hbb-y, Hmgb1l, Hnrnpa1, Hoxc13, Hspa4, Hypk, Imp4, Ints6l, Islr2, Kcnj13, Klhl4, L3hypdh, Lhx1, Lhx9, Limd1, Lmnb1, LOC100505027, LOC548102, LOC552873, LOC552904, Lrch2,
Lrig2, Lsm8, Lztfl1, Magel2, Malat1, Map4k4, Marchf6, Max, Mgmt, Mir124-2hg, Mir124a-1hg, Mir1931, Mir9-2hg, Msi2, Mtm1, Mtmr7, Muc1, Myef2, Myo7a, Ndel1, Nop58, Nudt21, Or52z1, Otor, Pabpc1,
Pafah1b1, Pcdhb9, Pcyox1l, Pfkfb4, Phf21b, Pisd, Pisd-ps1, Pisd-ps3, Pla2g4b, Plekhn1, Pop4, Pou4f1, Prokr2, Ptgds, Rab5c, Raly, Rgs5, Rian, Riiad1, Rmst, Rnf122, Robo2, Rtl5, S100a16, Saraf,
Scg5, Sclt1, Sertad4b, Sfxn4, Shisa4, Shox2, Skida1, Slc15a2, Slc25a31, Slc9a5, Slfn9, Snhg6, Snord47, Snx33, Spag1, Spx, Syt13, Taf15, Tbc1d4, Tcf7l2, Tekt1, Tfap2d, Tfg, Tgds, Thbs3,
Thoc2l, Tia1, Tmem100, Tmem87a, Tsc22d1, Tspoap1, Usp18, Vav3, Vmn1r42, Wsb1, Xist, Xlr3b, Xlr4c, Xrn1, Ywhae, Zfp317, Zfp40, Zfp458, Zfp697, Zfp758, Zfp781b, Zfp882, Zfp945, Zfp949, Zfp960,
Zfp994

Set: Ywhae KO mouse GSE35366 sample 1603
Study: GSE35366
